Organism: Homo sapiens
Source: Harmonizome dataset Tahoe Therapeutics Tahoe 100M Perturbation Atlas
Set type: drug perturbation
Association: gene-drug perturbation associations by differential expression of gene following drug perturbation
Measurement: gene expression by RNA-seq

Increased expression (100):
PDE4D, CRIM1, KYNU, ZSWIM6, VCL, ALCAM, ARHGAP26, HIVEP2, PDLIM5, FNDC3B, VMP1, IMMP2L, SRGAP1, PDE10A, TBC1D8, MKLN1, RFFL, ELL2, MDM2, ECT2, AADAC, EXT1, NRIP1, INTS6, DOCK5,
EPAS1, RNF145, RHCG, TFPI, UBASH3B, WWOX, NR3C1, FAT1, HNRNPA2B1, EEF1A1, HSP90AA1, HUWE1, BMP6, ATP2B1, SEMA3C, HERC4, MAP4K4, USP47, GLIS3, ARIH1, AKAP13, MCTP1, PALM2AKAP2, ST6GAL2, MSN,
TGFBR1, FNDC3A, MYH9, SMYD3, NTN4, ABTB2, LPP, SLC38A2, PPP6R3, DOCK4, PALLD, LMO7, MED13L, IGF1R, HMGA2, TOP2A, WWC1, FRMD6, SMAD2, VEGFC, SMOC1, ZC3H12C, GPHN, ASCC3, BICC1,
GPATCH2L, TRIO, PRELID2, CENPF, SMAD3, MBNL1, ADGRG6, NABP1, PUM2, MAML3, GBE1, RIMKLB, TEAD1, SAMD4A, ABL2, SFPQ, IQCJ-SCHIP1, HSPA8, ETNK1, NEDD4L, PM20D1, GRAMD1B, TRIP12, TOP1, KANK1

Decreased expression (100):
TMSB10, IGFBP3, GAPDH, NDRG1, VIM, AKAP12, ACTG1, RPS19, MT2A, CA12, RPS6, EIF1, S100A6, IGFBP4, FTL, TPT1, SERPINE1, RPLP1, ANXA2, FTH1, ATP1B1, PTMA, RPS16, FLNB, MT1X,
ANXA4, LDHA, GRB10, BASP1, BTG1, KRT81, HSP90B1, RNF213, RPL12, RRBP1, ZMYND8, RPL26, STAT1, S100A10, RPS27A, RPL23, SEMA4B, HSPA5, ERO1A, RIN2, PGK1, RPS8, RPS13, AKR1C2, RPS24,
PARP14, RPL35A, TPM4, RPL37A, SERPINB1, ZFP36L1, HLA-B, RPL31, FA2H, RPLP2, RPS3, RPL19, POTEF, KPNB1, B2M, OSMR, UBC, SPTBN1, AHNAK, LOC112694756, IFI6, RPL8, RPLP0, ADM, RPL34,
RPL28, RIGI, LOXL2, UACA, RPL36A, HMGA1, RPS11, MAP1B, CD99, RPS14, PYGL, TNS3, ARL4C, RPS29, ENO1, AHNAK2, LAMB3, GNPDA1, RPL37, MARCKS, ABCC3, LMNA, RACK1, RPL32, RPL38

Set: Mitoxantrone (dihydrochloride)_A549
Mitoxantrone (dihydrochloride) perturbation in A549 cell line (Tahoe Therapeutics)
